Silenced gene: KIAA1671
Species: Homo sapiens
Database: CM4AI KOLF21J CRISPRi Gene Perturbation Atlas, Harmonizome

Up-regulated genes (246):
ABCB1 ABCC9 ABHD8 ACP4 ACSM1 ACTB ADH4 AGBL4 ALAS2 AOC1 AQP7B ARHGAP29 ARID4A ARL13A ASIC3 ATP5MJ BDKRB2 BGN C20orf144 C22orf42 C3orf80 C6orf52 CALHM1 CAPSL CATIP
CD22 CD226 CD34 CDS2 CELA1 CELF6 CENPS CEP295NL CFAP45 CFB CHMP1B CHP2 CHRD CHRNB3 CIMIP7 CITED1 CLNK CLSPN CMKLR1 CMTM1 CNDP1 CNP CNTNAP5 COL1A1 COPZ2
CORIN CORO6 CST1 DDTL DDX47 DEFB106B DENND6B DES DLL1 DNAAF19 DNAH10 DNAH2 DNAH8 DND1 DPH5 DRP2 DUSP10 EDAR EGR2 EMC3 EPGN ERICH6B ETV2 EVI2A EXOC3L1
F2RL2 FABP9 FAM107A FAM86B2 FBXO40 FCRLB FKBP6 FOLR1 FSCN1 GABRR1 GBP1 GDF15 GIPC3 GLYATL3 GMFG GOLGA8R GUCY2F H3-5 HAUS2 HES7 HEXB HMX1 HPCAL4 HTR6 IFI27
IGSF23 IL2RB IL5 IRX1 ITGB3 ITGBL1 KCNIP3 KL LGALS9 LHX2 LIME1 LPGAT1 LRRIQ1 LY6K MAP2K5 MAS1 MEIOSIN MEIS2 MFAP5 MICAL2 MS4A12 MTTP MUC17 MYO7A NADK2
NCKAP1L NIPAL4 NOBOX NOL3 NPAP1 NPIPA7 NPPA NR2F2 NRG1 NSG2 NUDT15 NXNL1 ODAD1 OR2A5 OR52I2 OR5V1 OR6A2 OXT P2RX7 P2RY2 PCDHB11 PCDHGA4 PCED1A PDHB PDZRN4
PGBD4 PHGR1 PLA2G5 PLCD4 PLET1 PLGLB2 PLIN4 PNLIPRP2 PNMA8C POU4F1 PRDM16 PRM1 PROB1 RAB24 RAD21L1 RAD9B RASSF10 RASSF6 RBP3 RNF151 RNF227 RNF8 RUNX3 RXRB S100A1
SATB1 SBK2 SCHIP1 SCNN1D SECISBP2L SERPINA12 SERPIND1 SEZ6L SHCBP1L SIX3 SLC12A2 SLC16A8 SLC2A10 SLC2A7 SLC34A1 SLC5A11 SLC7A4 SLC7A9 SLC9A2 SLIT1 SMIM43 SMIM45 SP100 SP7 SPAG8
SPATA46 SPDYC SPDYE16 SPHKAP SPINT4 SPMAP2L SPMIP10 SPN SPOCK2 SPRR1B SRP19 STRC STX4 TACR2 TAF15 TAS1R1 TBX15 TBX20 TEKT5 TEX38 TFEC THBS4 THTPA TIGD3 TIPE2
TMEM191B TMEM86B TMEM89 TMPRSS3 TMTC3 TRH TYRP1 VAX2 VPS37B VPS53 VSX2 VWC2L YY2 ZBTB42 ZIC4 ZMYM3 ZNF318 ZNF394 ZNF586 ZNF625 ZNF777
